# CPC006 HEPG2 6H-tg101348-11.1

Organism: Homo sapiens
Source: Enrichr library LINCS L1000 Chem Pert
Set type: genes differentially expressed after treatment with a drug or compound
Resource: https://clue.io/

Up-regulated or higher (73):
AASS, ACOX1, ADH5, AKAP7, ALDOB, ALOX5AP, APOE, APOOL, ARHGAP28, ASRGL1, ATP6V0A2, BATF, BCL7C, BIRC2, C5, CA12, CA4, CACNA1D, CALD1, CCND2, CEP104, CHERP, CHRDL1, CLEC4A, CLPX,
CPA2, CRYGC, CSGALNACT2, CWH43, DCTD, DSG2, DUSP1, DYRK2, EDAR, EDNRB, EI24, ELF5, ENTREP3, EP400, FAM174C, GLI2, GNB5, GRIK1, GRWD1, GTF2H3, H2BC4, HDAC6, INKA2, ITGB5, LSM14A,
MEAK7, NAXD, ODR4, OXA1L, P4HA2, PSMD14, PWP1, RSU1, SGCB, STX1A, TAOK2, TLCD3A, VCAM1, ZNF821, ZNF83, ZNF862, ZNF91, ZSCAN5A, ZSWIM1, ZWILCH, ZWINT, ZXDB, ZXDC

Down-regulated or lower (46):
ATP5MJ, IPO7, PPP2R5D, GATA3, ASIC2, AK2, EHMT1, ETFB, NALF2, ALDOA, GABRR2, SH3BP5, HLF, ALDH9A1, AKR1C1, TCERG1, INTS9, CDK1, ARID5B, CLEC1B, RFX5, PDE4DIP, CACNB2, MAPKBP1, ZMIZ1,
ATXN1, USP14, BCAT2, PTK2B, LPGAT1, ZNF148, APEH, CACNA1I, PLEKHH3, ICAM3, KIF17, TACC2, TMEM258, ATP6V1D, TOP2A, BBIP1, CARMIL1, LLPH, CCL5, ADM, CALHM2
